Set: octopamine-3112
Species: Homo sapiens
Database: Harmonizome dataset CMAP Signatures of Differentially Expressed Genes for Small Molecules
Set type: small molecule perturbation
Association: gene-small molecule associations by differential expression of gene following small molecule perturbation
Measurement: gene expression by microarray

Increased expression (99):
- ABCB1 (ATP binding cassette subfamily B member 1)
- ABI2 (abl interactor 2)
- ACTN2 (actinin alpha 2)
- ADH7 (alcohol dehydrogenase 7 (class IV), mu or sigma polypeptide)
- ALDOB (aldolase, fructose-bisphosphate B)
- APBA3 (amyloid beta precursor protein binding family A member 3)
- ARHGDIG (Rho GDP dissociation inhibitor gamma)
- ARID1A (AT-rich interaction domain 1A)
- ATXN3 (ataxin 3)
- B4GALT2 (beta-1,4-galactosyltransferase 2)
- BTN2A2 (butyrophilin subfamily 2 member A2)
- C11orf16 (chromosome 11 open reading frame 16)
- C1QL1 (complement C1q like 1)
- CATSPERZ (catsper channel auxiliary subunit zeta)
- CAV1 (caveolin 1)
- CD47 (CD47 molecule)
- CELSR2 (cadherin EGF LAG seven-pass G-type receptor 2)
- CELSR3 (cadherin EGF LAG seven-pass G-type receptor 3)
- CHD9 (chromodomain helicase DNA binding protein 9)
- CNGB1 (cyclic nucleotide gated channel subunit beta 1)
- CNNM4 (cyclin and CBS domain divalent metal cation transport mediator 4)
- CNTNAP1 (contactin associated protein 1)
- COL21A1 (collagen type XXI alpha 1 chain)
- CRHR1 (corticotropin releasing hormone receptor 1)
- CRTAM (cytotoxic and regulatory T cell molecule)
- CTSE (cathepsin E)
- DCAF15 (DDB1 and CUL4 associated factor 15)
- DPYSL3 (dihydropyrimidinase like 3)
- DST (dystonin)
- ENDOD1 (endonuclease domain containing 1)
- FAM76A (family with sequence similarity 76 member A)
- FBXO4 (F-box protein 4)
- FBXW10B (F-box and WD repeat domain containing 10B)
- FJX1 (four-jointed box kinase 1)
- FOSL1 (FOS like 1, AP-1 transcription factor subunit)
- GABRR2 (gamma-aminobutyric acid type A receptor subunit rho2)
- GNLY (granulysin)
- GPC3 (glypican 3)
- HFE (homeostatic iron regulator)
- HPGD (15-hydroxyprostaglandin dehydrogenase)
- HSPA2 (heat shock protein family A (Hsp70) member 2)
- IFIT5 (interferon induced protein with tetratricopeptide repeats 5)
- IFT70A (intraflagellar transport 70A)
- IGF2-AS (IGF2 antisense RNA)
- ITGB8 (integrin subunit beta 8)
- KCNQ1 (potassium voltage-gated channel subfamily Q member 1)
- KIDINS220 (kinase D interacting substrate 220)
- KLF3 (KLF transcription factor 3)
- LRRC23 (leucine rich repeat containing 23)
- LSM4 (LSM4 homolog, U6 small nuclear RNA and mRNA degradation associated)
- MADCAM1 (mucosal vascular addressin cell adhesion molecule 1)
- MASP1 (MBL associated serine protease 1)
- MBNL3 (muscleblind like splicing regulator 3)
- MED16 (mediator complex subunit 16)
- NFATC1 (nuclear factor of activated T cells 1)
- NR2F1 (nuclear receptor subfamily 2 group F member 1)
- NRL (neural retina leucine zipper)
- PBX2 (PBX homeobox 2)
- PDCD2 (programmed cell death 2)
- PEG10 (paternally expressed 10)
- PGCKA1 (PDCD10 and GCKIII kinases associated 1)
- PLCG1 (phospholipase C gamma 1)
- PLEKHF1 (pleckstrin homology and FYVE domain containing 1)
- POU6F1 (POU class 6 homeobox 1)
- PRDM1 (PR/SET domain 1)
- PRKCE (protein kinase C epsilon)
- PRKCH (protein kinase C eta)
- PRPF18 (pre-mRNA processing factor 18)
- PRUNE2 (prune homolog 2 with BCH domain)
- PTGDS (prostaglandin D2 synthase)
- RAB2A (RAB2A, member RAS oncogene family)
- RAPGEFL1 (Rap guanine nucleotide exchange factor like 1)
- RDH5 (retinol dehydrogenase 5)
- RIF1 (replication timing regulatory factor 1)
- RPL10L (ribosomal protein L10 like)
- RRAS2 (RAS related 2)
- RTL8A (retrotransposon Gag like 8A)
- RYR1 (ryanodine receptor 1)
- SCLY (selenocysteine lyase)
- SGCB (sarcoglycan beta)
- SH3BGR (SH3 domain binding glutamate rich protein)
- SHB (SH2 domain containing adaptor protein B)
- SIPA1 (signal-induced proliferation-associated 1)
- SLC10A1 (solute carrier family 10 member 1)
- SLC6A16 (solute carrier family 6 member 16)
- SPIB (Spi-B transcription factor)
- SYNDIG1 (synapse differentiation inducing 1)
- TBC1D9 (TBC1 domain family member 9)
- THBS1 (thrombospondin 1)
- TPMT (thiopurine S-methyltransferase)
- TRPS1 (transcriptional repressor GATA binding 1)
- TSC22D4 (TSC22 domain family member 4)
- ZER1 (zyg-11 related cell cycle regulator)
- ZNF132 (zinc finger protein 132)
- ZNF287 (zinc finger protein 287)
- ZNF473 (zinc finger protein 473)
- ZNF696 (zinc finger protein 696)
- ZXDB (zinc finger X-linked duplicated B)
- ZZEF1 (zinc finger ZZ-type and EF-hand domain containing 1)

Decreased expression (99):
ADAM15, ADAMTS5, AGPAT4, ALS2CL, ATP6V0E2, BIK, C1orf105, C1orf159, CAPN15, CCDC88C, CD70, CENPB, CENPO, CEP170B, CILK1, CLDN15, CLDN7, COL9A2, CORT, DECR2, DNAAF11, DYRK3, E2F1, ENTPD7, EPHX1,
FOXO4, FZD6, GAA, GABRB2, GSTA4, GTF2A1, H1-6, HEMK2, HRAS, IGF2BP2, IL3RA, IQSEC2, IRF7, ITPKC, JMJD4, KCNK5, KIAA0753, KLHL28, LTC4S, MEFV, METTL25B, MRM1, MTHFSD, MTNAP1, MVP,
NAA80, NCALD, NDE1, NECAB3, NFE2L3, NINJ2, NIPAL2, NOL10, NT5M, NUBP2, NXPH4, OPA3, P2RY1, PFKFB4, PKD2L2, PLCB3, PLCD1, PLCL1, POM121L2, PPDPF, PPM1E, RAB3D, RAC3, RFPL1S, RNF126P1,
RTL10, SIGIRR, SLAMF7, SLC12A8, SLC17A9, SLC35F6, SLC38A12, SLC67A1-AS, SLC68A1, SPRY1, STBD1, STEAP3, TERT, TESK1, TMA16, TMEM184C, TMUB2, TRABD, UBTD1, ZC3H12A, ZC4H2, ZFHX3, ZNF177, ZNF778
